BE-64-ZN31_10uM
Homo sapiens, Harmonizome dataset NIBR DRUG-seq U2OS MoA Box Gene Expression Profiles

Dose=10uM, Enzalutamide, Androgen Receptor Antagonists targeting AR (Novartis, 15951529)

Link: https://pubchem.ncbi.nlm.nih.gov/compound/15951529
Set type: drug perturbation
Association: gene-drug perturbation associations by differential expression of gene following drug perturbation
Measurement: gene expression by RNA-seq

Increased expression (14):
CCNI RPS4X RPL18 COX6B1 TMEM219 TMSB10 HDAC5 RPL37A TIMP1 PSMB1 UBA52 SERF2 RNF181 NDUFA11
